GATA4 ABLATION MOUSE GSE30314 CREEDSID GENE 838 UP
Mus musculus (genes given as human orthologs), ChEA3 benchmark signatures

Content: genes that go up after a single transcription factor is knocked out, knocked down or overexpressed (GEO study)

Genes (253):
ABCA5, ABCD2, ACADVL, ACAT1, ACBD4, ACKR3, ACOT2, ACSL1, ADHFE1, ALAD, ALAS2, ALG6, ALOX5, AMACR, AMD1, AMPH, ANGPT1, APH1A, APOLD1, ARRDC2, ART3, ASB14, ASPN, B3GNT3, BCL6B,
BCL7C, BPGM, C1QTNF3, CACNA1G, CACNA1H, CCNA2, CD74, CD9, CDC14B, CHAC1, CHCHD1, CHCHD6, CHEK1, CISH, CMSS1, CNTN2, COLEC11, COLGALT2, COX6A2, CPSF4, CPT2, CRABP2, CRNDE, CSF1, CTSE,
CXCL10, CXCL9, CYP2E1, CYTL1, DBP, DCPS, DDIT4, DDX59, DGAT2, DGUOK, DHRS11, DHRS7C, DLEU2, DOK5, DRC8, DRD2, DUSP1, ECH1, ECHDC2, ECI1, EGLN3, EHHADH, ELOVL7, EPHB1, ERCC6L,
ERRFI1, FAM78A, FAM81A, FBLN2, FBP2, FGF16, FIBIN, FIGN, FITM1, FITM2, GADD45GIP1, GBP3, GBP5, GFRA2, GGPS1, GLRX, GMPR, GNG10, GPIHBP1, GPR137B, GPR22, GPR75, GPRC5A, GYPC, GZMA,
H19, H2AC15, H2AC21, H2AC4, H2BC9, H4C11, HAUS8, HCN1, HDHD3, HEMK1, HFE, HK2, HOPX, HPGD, HRC, IFT70B, IGF2, IGFBP5, IGFBP6, IL15, INMT, IRX3, ITGB6, KCNA1, KCNA5,
KCNJ2, KCNJ3, KCNN3, KLHL38, KPNA2, KRT222, KY, LGI1, LRRC14B, LRRC28, LRRC3B, LRRN4CL, LSM4, LY86, LYVE1, MEST, MFAP5, MGST3, MIR490, MITF, MLF1, MME, MMP15, MRI1, MRPL22,
MRPS27, MTFP1, MYL4, MYLK3, MYLK4, NBL1, NDRG4, NDUFB10, NMRK2, NNT, NOVA1, NR2F6, NR4A1, NREP, OAF, ORC6, OSBPL1A, PAMR1, PDE1C, PDP2, PDZD2, PER1, PERM1, PEX11A, PHKG1,
PKN1, PLA2G5, PLIN5, PLXDC1, PM20D1, POSTN, PPWD1, PRIM1, PRND, PRR11, PTN, PYURF, RBL2, RBMX, RGCC, RGS2, RHOB, RHOBTB3, RNF125, RPL3L, RPLP1, RPP25, SCARNA17, SCD5, SCRN1,
SELENBP1, SH2D4A, SLBP, SLC16A12, SLC25A31, SLC25A33, SLC25A34, SLC2A12, SLC40A1, SLCO5A1, SMCO1, SMIM3, SNCA, SNORA28, SNORA61, SNORD118, SNORD14D, SNRPE, SOCS2, SPON2, SPRR1A, SPRY4, STK17B, STON2, SUN3,
TBX5, TCAP, TECR, TFRC, TIMCC, TMEM100, TMEM37, TMPRSS13, TNC, TNFRSF10B, TNXB, TOMM20L, TPPP3, TRPC3, TSC22D3, TSPAN13, TTN, TUBA8, UCP3, USP2, VSIG2, VTN, WDFY1, WDR83, WFDC1,
YIPF7, YJEFN3, ZFP36
